# Erdafitinib _hTERT-HPNE

Organism: Homo sapiens
Source: Harmonizome dataset Tahoe Therapeutics Tahoe 100M Perturbation Atlas
Set type: drug perturbation
Association: gene-drug perturbation associations by differential expression of gene following drug perturbation
Measurement: gene expression by RNA-seq

Erdafitinib perturbation in hTERT-HPNE cell line (Tahoe Therapeutics)

Increased expression (100):
- FN1 (fibronectin 1)
- COL6A3 (collagen type VI alpha 3 chain)
- STC1 (stanniocalcin 1)
- VIM (vimentin)
- INHBA (inhibin subunit beta A)
- AKAP12 (A-kinase anchoring protein 12)
- CD44 (CD44 molecule (IN blood group))
- PLOD2 (procollagen-lysine,2-oxoglutarate 5-dioxygenase 2)
- MMP1 (matrix metallopeptidase 1)
- MYH9 (myosin heavy chain 9)
- ASPH (aspartate beta-hydroxylase)
- CXCL8 (C-X-C motif chemokine ligand 8)
- MYO10 (myosin X)
- DCBLD2 (discoidin, CUB and LCCL domain containing 2)
- SGIP1 (SH3GL interacting endocytic adaptor 1)
- HSP90B1 (heat shock protein 90 beta family member 1)
- SERPINE1 (serpin family E member 1)
- ITGB1 (integrin subunit beta 1)
- ENO1 (enolase 1)
- GAPDH (glyceraldehyde-3-phosphate dehydrogenase)
- CALU (calumenin)
- LDHA (lactate dehydrogenase A)
- DST (dystonin)
- LOX (lysyl oxidase)
- GBE1 (1,4-alpha-glucan branching enzyme 1)
- CALR (calreticulin)
- EEF2 (eukaryotic translation elongation factor 2)
- ANKRD28 (ankyrin repeat domain 28)
- HMGA2 (high mobility group AT-hook 2)
- FNDC3B (fibronectin type III domain containing 3B)
- COL1A2 (collagen type I alpha 2 chain)
- LIMS1 (LIM zinc finger domain containing 1)
- HSP90AB1 (heat shock protein 90 alpha family class B member 1)
- HSPA5 (heat shock protein family A (Hsp70) member 5)
- NDRG1 (N-myc downstream regulated 1)
- NALF1 (NALCN channel auxiliary factor 1)
- B2M (beta-2-microglobulin)
- FAM13A (family with sequence similarity 13 member A)
- MMAB (metabolism of cobalamin associated B)
- CANX (calnexin)
- HLA-B (major histocompatibility complex, class I, B)
- LOXL2 (lysyl oxidase like 2)
- GLIS3 (GLIS family zinc finger 3)
- EXT1 (exostosin glycosyltransferase 1)
- RUNX1 (RUNX family transcription factor 1)
- COL1A1 (collagen type I alpha 1 chain)
- NAV1 (neuron navigator 1)
- COL4A1 (collagen type IV alpha 1 chain)
- ALCAM (activated leukocyte cell adhesion molecule)
- EMP1 (epithelial membrane protein 1)
- MACF1 (microtubule actin crosslinking factor 1)
- COL4A2 (collagen type IV alpha 2 chain)
- FBN1 (fibrillin 1)
- HIVEP2 (HIVEP zinc finger 2)
- PALM2AKAP2 (PALM2 and AKAP2 fusion)
- ELL2 (elongation factor for RNA polymerase II 2)
- KCNMA1 (potassium calcium-activated channel subfamily M alpha 1)
- LAMC1 (laminin subunit gamma 1)
- ITGA2 (integrin subunit alpha 2)
- COL3A1 (collagen type III alpha 1 chain)
- ASAP1 (ArfGAP with SH3 domain, ankyrin repeat and PH domain 1)
- SOD2 (superoxide dismutase 2)
- LTBP1 (latent transforming growth factor beta binding protein 1)
- TGFBI (transforming growth factor beta induced)
- SNX9 (sorting nexin 9)
- FOXP1 (forkhead box P1)
- MAP4K4 (mitogen-activated protein kinase kinase kinase kinase 4)
- MCL1 (MCL1 apoptosis regulator, BCL2 family member)
- COL6A2 (collagen type VI alpha 2 chain)
- DSPP (dentin sialophosphoprotein)
- TFPI (tissue factor pathway inhibitor)
- MAP1B (microtubule associated protein 1B)
- ANO6 (anoctamin 6)
- SPTBN1 (spectrin beta, non-erythrocytic 1)
- KTN1 (kinectin 1)
- LMAN1 (lectin, mannose binding 1)
- HIPK2 (homeodomain interacting protein kinase 2)
- PGK1 (phosphoglycerate kinase 1)
- PDIA3 (protein disulfide isomerase family A member 3)
- FAT1 (FAT atypical cadherin 1)
- SFTPA2 (surfactant protein A2)
- COL5A2 (collagen type V alpha 2 chain)
- WNT5A (Wnt family member 5A)
- ZSWIM6 (zinc finger SWIM-type containing 6)
- TPM3 (tropomyosin 3)
- PCBP3 (poly(rC) binding protein 3)
- EGFR (epidermal growth factor receptor)
- TIMP1 (TIMP metallopeptidase inhibitor 1)
- AKT3 (AKT serine/threonine kinase 3)
- CTSB (cathepsin B)
- TPM4 (tropomyosin 4)
- SLIT2 (slit guidance ligand 2)
- FMNL2 (formin like 2)
- CALM1 (calmodulin 1)
- AHNAK (AHNAK nucleoprotein)
- FRMD4A (FERM domain containing 4A)
- SAMD4A (sterile alpha motif domain containing 4A)
- LPP (LIM domain containing preferred translocation partner in lipoma)
- FRMD6 (FERM domain containing 6)
- SMAD3 (SMAD family member 3)

Decreased expression (100):
ADAMTS6, FTL, WSB1, TIMP2, ADM, FRMPD4, TMEM158, RPL35A, ENO2, NKTR, NPTX1, FGFR1, GPHN, DIAPH2, LUC7L3, POTEF, RPS21, PDE4D, NCKAP5, PER1, MAP1LC3B, G0S2, RPL37A, RPS16, HELZ,
RBM39, HMGA1, HSPB6, UBA6, MARK3, P4HB, RPS6, RPS24, GREM1, AP1S3, IFIH1, USP3, IARS1, GSK3B, CDPF1, UQCRB, SERTAD2, CDK13, HILPDA, PNISR, THOC2, PLEKHA5, TFPI2, DIRAS3, MAP4K5,
PSMD13, NREP, UGCG, SSR2, SHC1, HDAC5, ANK2, TPP2, MEF2A, FAM162A, HERPUD1, UBE2E1, CHMP2B, CD109, KHDRBS1, ZC3HAV1, IFI44, STX12, NAA15, LENG8, DCP1A, CARS1, CCDC18, ZNF432, RPS6KA3,
G2E3, GRAMD1B, RPS27A, RCOR1, DDB2, PSEN1, MSI2, RBPMS, MEMO1, FNIP2, TTLL3, WTAP, EIF3E, NUP214, CCNL1, RPS25, RPL21, UFM1, EPG5, NEDD4, PHACTR4, OTUD5, SNX1, CHCHD2, KHDRBS3
